# AG1478

Organism: Homo sapiens
Source: PTMsigDB
Category: sites that change under a treatment, curated by PhosphoSitePlus

Proteins with sites that go down (5):
- AKT1 (AKT serine/threonine kinase 1): S473 down; PMID 12101233, 16774943, 20054340, 20473329
- EGFR (epidermal growth factor receptor): Y1197 down; PMID 12101233, 16904111
- MAPK1 (mitogen-activated protein kinase 1): T185 down; Y187 down; PMID 20473329, 16774943, 16904111
- MAPK3 (mitogen-activated protein kinase 3): T202 down; Y204 down; PMID 20473329, 16774943, 16904111
- STAT3 (signal transducer and activator of transcription 3): S727 down; PMID 14551213, 17341659
